Gene list: Hek293Ft Islr Secreted Supernatant GSE135280 1
Species: Homo sapiens
Database: Enrichr library RNAseq Automatic GEO Signatures Human
Study: GSE135280
Set type: genes differentially expressed between conditions of a GEO RNA-seq study

Up-regulated or higher (250):
ACTB, ACTG1, AKIRIN2, AKR1B1, ALDOA, ALYREF, AP000769.1, AP2B1, AP2M1, ARF1, ARF5, ARL6IP1, ATF4, ATP5MC1, B2M, BANF1, BEX3, BRD2, BSG, BTF3, BUB3, CALM3, CALR, CAPNS1, CCDC12,
CCNL1, CD99, CDC20, CDKN2A, CFL1, CHCHD2, CKS1B, CKS2, CLIC1, COTL1, COX7B, COXFA4, CRABP2, CTSD, CYCS, DCTPP1, DCXR, DDX47, DNAJB1, DRAP1, DUSP1, DYNLL2, EEF1A1, EEF1B2, EEF1G,
EIF3C, EIF4A1, EIF4A2, EIF5A, ELOA, EMC10, ERRFI1, FDFT1, FOS, FSCN1, FTL, GABARAP, GABARAPL1, GADD45A, GADD45B, GAPDH, GLA, GLIPR1, GNA13, GNAS, GNB2, GPX4, GSTP1, GUK1, H1-0,
H1-2, H2AC19, H2AX, H2BC21, H3-3A, H3-3B, HDAC1, HDGF, HLA-B, HLA-C, HMGA1, HMGB1, HMGB2, HNRNPA1, HNRNPA2B1, HNRNPA3, HNRNPC, HSP90AA1, HSP90AB1, HSP90B1, HSPA1B, HSPA5, HSPA6, HSPA8, HSPH1,
ID3, IDH3B, IDH3G, IER3, IP6K2, ISLR, JPT1, JUNB, KDELR1, KPNA2, LDHB, LL22NC03-80A10.6, LMAN2, MARCKSL1, MAT2A, MCL1, MDK, MIEN1, MIF, MRPL23, MRPL41, MRPL43, MSMO1, MTRNR2L1, MTRNR2L12,
MYL12B, MYL6, NBPF1, NEK2, NEU1, NHP2, NME1, NME2, NRBP1, OAT, OAZ1, OSER1, PABPN1, PCF11, PDXP, PEBP1, PFN1, PGK1, PGRMC1, PIM1, PKM, PNP, PNRC2, PPA1, PPDPF,
PPIA, PPP1R15A, PPP2R1A, PRDX1, PRDX6, PSMB3, PTMA, PTTG1, RAB11A, RAC3, RAN, RBM15, RBM3, RBM39, RBM4, RGS2, RHOA, RNASEH2C, RNF103-CHMP3, RNF114, RPL10, RPL10A, RPL12, RPL13A, RPL14,
RPL15, RPL18, RPL18A, RPL19, RPL23, RPL24, RPL28, RPL29, RPL3, RPL32, RPL34, RPL4, RPL5, RPL6, RPL7, RPL8, RPL9, RPS11, RPS13, RPS14, RPS15, RPS16, RPS19, RPS2, RPS20,
RPS26, RPS3A, RPS4X, RPS6, RPS7, RPS8, RPS9, RPSA, RSRP1, SAT1, SELENOM, SERF2, SLC25A39, SLC25A5, SMN1, SNRNP25, SNRPB, SNRPD2, SRP14, SRSF2, SRSF3, STIP1, STMN3, SUMO2, TAF1D,
TCF25, TIMM10B, TIMM13, TKT, TMSB10, TMUB1, TOMM34, TPI1, TPT1, TRA2B, TRIM59, TRMT112, TUFM, TXN, UBA52, UBB, UBC, UBE2C, UBE2S, UQCRQ, USP39, VAT1, VDAC2, YBX1, YPEL2

Down-regulated or lower (250):
AARS1, ABL2, ABRAXAS2, ADCY3, ADGRL1, ADNP, ADPRS, ALDH1L2, AMOTL1, ANKRD1, ANKRD11, ANKRD17, ANKRD52, ANKS6, ARCN1, ARHGEF2, ARID1A, ASF1B, ASNS, ATAD2, BET1L, BRCA1, C6orf62, CAPN15, CARS1,
CCDC137, CDK12, CENPB, CEP250, CES2, CHAF1A, CHPF2, CHTF8, CKAP4, COG2, COG8, COPA, CRAMP1, CTH, CTR9, DAG1, DDI2, DDR2, DGCR8, DMPK, DNMBP, DNMT1, DSN1, DTL, DYNC1LI2,
E2F2, EDEM3, ERCC6L, ESPL1, FAF2, FAM222B, FBXO34, FEM1A, FKBP15, FUS, G0S2, GART, GEMIN4, GIGYF1, GIGYF2, GNAZ, GNE, GOLGA5, GOLGB1, GOPC, GPATCH8, GPR107, GPR180, GSE1, GTPBP2,
GZF1, HES1, HEY1, HIC2, HIF1AN, HMGXB4, HS6ST1, HUWE1, IARS1, ICMT, IGF2BP1, INHBA, IPO9, IRF2BP1, IRF2BP2, ISG20L2, JUN, KANSL3, KAT6A, KCNG1, KCTD12, KDM4A, KHNYN, KIAA0232, KIFBP,
KLF7, KMT2D, LARP1, LARP4B, LARS1, LMNB2, MAGEF1, MAP1B, MARS1, MBD3, MCM3, MCM3AP, MDC1, MDM4, MED1, MED9, MGAT5, MGME1, MICALL1, MKI67, MRFAP1L1, MT-CO2, MT-CO3, MT-ND1, MT-ND2,
MTAP, MTCL2, MTG2, MTR, MYC, NFIC, NFX1, NKTR, NPIPB5, NPLOC4, NSD1, NUP214, NUP62, OGT, P3H4, PCK1, PCK2, PDPR, PLAGL2, PLEC, PLXNA1, PMAIP1, POFUT1, POGK, POLR2A,
POM121, PPP1R8, PPP6R3, PRPF4, PRR14L, PRRC2A, PRRC2B, PRSS23, PRUNE1, PSAT1, PYCR2, RBM33, RCC2, RECQL5, RFWD3, RLF, RP11-231C14.4, RPL7L1, RPP38, RPRD1B, RRBP1, RRP1B, RTL6, S100PBP, SACK1G,
SAFB, SALL2, SDC3, SEC16A, SEPHS2, SF3B3, SH3BP2, SH3PXD2A, SIX1, SKI, SLC1A5, SLC35A4, SLC35E1, SLC38A1, SLC38A2, SLC7A1, SLC7A11, SLC7A5, SLX4, SMC1A, SMC4, SMCR8, SON, SOX4, SPEN,
SREBF1, SRRM2, SRXN1, STC2, TAB1, TAOK1, TCF19, TFDP1, TGIF2, TIMM44, TMEM115, TMEM177, TOB2, TOPORS, TPR, TRIB3, TRIM27, TRIM32, TRIM65, TTI1, TTL, TTYH3, TUBB6, TUT1, TWNK,
UBQLN2, UMPS, USP22, VASH1, WDR82, YARS1, ZBED4, ZBTB21, ZBTB4, ZBTB40, ZC3H11A, ZGRF1, ZNF121, ZNF142, ZNF146, ZNF275, ZNF317, ZNF337, ZNF397, ZNF398, ZNF503, ZNF629, ZNF646, ZNF687, ZNF8
